# Genes Down-Regulated In Friedreich Ataxia iPSCs Expression Vs Mel1 P52 Cell Line GSE22651

Organism: Homo sapiens
Source: Enrichr library HDSigDB Human 2021
Set type: gene signatures collected for Huntington's disease research
Resource: https://www.hdinhd.org/

Genes (1807):
AAMP, AASDHPPT, AASS, ABCD3, ABHD12B, ABHD17B, ABRACL, ACAA2, ACAT1, ACBD7, ACOT1, ACOT2, ACOT4, ACOT8, ACOT9, ACOX1, ACSL1, ACSM3, ACTA1, ACTR3, ACTRT3, ACYP1, ADAD2, ADAM10, ADAMTS4,
ADGRG2, ADH5, ADI1, ADM, ADRA2A, ADRA2B, AEBP2, AFF1, AFF4, AGL, AGMAT, AGRP, AHSP, AIFM3, AK2, AK4, AK4P3, AKAP1, AKAP12, AKAP7, AKR1C1, AKR1C2, AKR1C3, AKR1C4, AKTIP,
ALDH1B1, ALDH1L2, ALDH6A1, ALG13, ALG5, ALOX15, AMMECR1L, AMZ2, ANAPC1, ANK3, ANKLE1, ANKRD10, ANKRD33, ANKRD34B, ANKRD35, ANKRD40, ANP32A, ANP32CP, ANXA3, AP1AR, AP1B1, AP1M2, AP3S1, APIP, APOO,
APPL1, AQP11, AQP4, ARFGEF1, ARFGEF3, ARHGAP12, ARHGAP22, ARHGAP36, ARHGAP42, ARHGEF12, ARHGEF16, ARHGEF5, ARID2, ARID4B, ARL4A, ARL5A, ARL5B, ARL6, ARL6IP1, ARL6IP5, ARL8B, ARMCX1, ARMCX5-GPRASP2, ARNT, ARPC5,
ARPP19, ARRB1, AS3MT, ASCC3, ASGR1, ASNS, ASPHD1, ASS1, ASTE1, ATAD1, ATE1, ATF1, ATF4, ATG3, ATG4C, ATG5, ATMIN, ATP11B, ATP11C, ATP2C1, ATP5MC1, ATP5MG, ATP5MGL, ATP5MK, ATP6AP2,
ATP6V0A4, ATP6V1C1, ATP6V1H, ATXN1, AZIN1, B2M, B3GALNT1, B4GALT4, B4GALT6, BAG4, BBS9, BCAS2, BCCIP, BCKDHB, BCL11A, BCL2, BCL2L10, BCL6B, BDH1, BDNF, BECN1, BEX4, BICD1, BIK, BIRC6,
BLMH, BLOC1S5, BLVRB, BMI1, BMP2K, BMP7, BNC2, BORCS7, BRCA1, BRWD1, BSN, BTBD1, BTBD7, BTF3L4, BTG3, BTN2A1, BTN2A2, BTN2A3P, BTRC, BUB1B, BUB3, C1GALT1C1, C2CD2, C2CD5, C8orf44-SGK3,
CA8, CABLES1, CABYR, CACYBP, CADPS2, CALCA, CAMK2G, CAPG, CAPN1, CAPRIN1, CARD11, CARMIL1, CARS1, CARS2, CASP3, CASP6, CAST, CAT, CAVIN3, CBL, CBLC, CBR1, CBX3, CBX4, CCDC169,
CCDC169-SOHLH2, CCDC18, CCDC186, CCDC25, CCDC32, CCDC43, CCDC90B, CCDC91, CCL28, CCN2, CCNC, CCNG1, CCNH, CCP110, CCT3, CCT4, CCT7, CD19, CD200, CD24, CD247, CD2AP, CD40, CD44, CD46,
CD55, CD72, CD83, CD84, CD9, CDC14A, CDC16, CDC50A, CDC50B, CDIN1, CDK1, CDK6, CDK7, CDKN1B, CDO1, CDR2, CENPH, CENPN, CENPQ, CENPU, CEP128, CEP57, CERS2, CETN3, CFAP20DC,
CFAP300, CFAP44, CFD, CFDP1, CFLAR, CGA, CHAC1, CHAC2, CHAF1B, CHCHD1, CHCHD4, CHCHD7, CHD6, CHGA, CHKA, CHML, CHMP2B, CHMP3, CHMP4C, CHORDC1, CHP2, CHPT1, CHST13, CHST9, CIAO2A,
CIDEB, CIRSR, CKAP2, CLCN6, CLDN14, CLDN3, CLDN4, CLIC4, CLOCK, CLPX, CLTC, CMTM4, CMTM7, CNBP, CNMD, CNOT1, CNOT6L, CNOT7, CNOT8, CNTN1, COA5, COA6, COASY, COBL, COCH,
COG3, COL1A2, COLEC11, COMMD3-BMI1, COMT, COPRS, COPS2, COQ3, COX7A1, CPLANE1, CPM, CPNE8, CPSF2, CPT1A, CR1, CR1L, CR2, CREB3, CRIM1, CRIPTO, CRIPTO3, CRISPLD1, CRLF3, CSDE1, CSH1,
CSH2, CSHL1, CSNK1A1, CSRP1, CST6, CSTF2T, CTHRC1, CTNNB1, CTR9, CTSE, CTSF, CTSL, CTSO, CTSV, CTTN, CTU1, CUL1, CUL3, CUL4A, CUL5, CUTA, CUZD1, CXCL12, CXCL5, CXCL6,
CYB561, CYB5A, CYB5R1, CYB5R2, CYP2F1, CYP2F2P, CYP51A1, CYRIB, CYTL1, DARS2, DAW1, DAZ1, DAZ2, DAZ3, DAZ4, DAZL, DCAF11, DCAF12L1, DCAF12L2, DCAF13, DCAF17, DCHS1, DCLK1, DCPH1, DCTN1,
DCTN6, DDAH1, DDRGK1, DDX59, DDX6, DECR1, DEDD, DEDD2, DEPDC1B, DEPTOR, DERL2, DGKD, DHFR, DHFR2, DHRS3, DHX37, DIAPH2, DIAPH3, DICER1, DIMT1, DLD, DLG3, DMAC2L, DMAP1, DMTF1,
DMXL1, DNAH5, DNAJA4, DNAJB14, DNAJB6, DNAJC10, DNAJC15, DNAJC17, DNAJC2, DNAJC25, DNAJC25-GNG10, DNAL1, DNASE2B, DNM1L, DNMT3B, DOCK11, DOCK2, DPEP3, DPH2, DPH6, DPP7, DPPA2, DPPA4, DPPA5, DPY19L4,
DPY30, DPYS, DR1, DRC11, DRC7, DSCC1, DTD2, DTX2, DUSP11, DUSP26, DUT, DYNAP, DYRK1A, EAF1, EARS2, ECHDC1, ECHDC2, ECHDC3, ECI1, ECI2, ECPAS, EDRF1, EED, EEF1AKMT2, EEF1AKMT4,
EFEMP1, EFR3A, EHHADH, EID3, EIF1AX, EIF1AY, EIF1B, EIF2B5, EIF2S1, EIF3A, EIF3F, EIF3J, EIF4E, EIF4E2, EIF4EBP1, EIF5, ELF3, ELK4, ELL3, ELOC, ELOVL4, ELOVL6, ELOVL7, EMC2, EMC6,
EMC9, EMD, EMILIN2, ENPP1, ENSA, EPB41L2, EPB41L4B, EPCAM, EPGN, EPHX3, EPS15, EPS8L1, ERBB3, ERC1, ERCC6L, ERCC8, ERG28, ERGIC2, ERICH5, ERN1, ERO1A, ESCO1, ESCO2, ESRP1, ETAA1,
ETNK1, ETS1, EWSR1, EXOC2, EXOSC3, EXOSC9, F11R, F3, F8, FABP3, FABP5, FABP5P3, FADS3, FAHD1, FAHD2A, FAHD2B, FAIM, FAM111A, FAM120A, FAM162B, FAM221A, FAM24A, FAM24B, FAM3B, FAM53C,
FAM8A1, FAN1, FANCB, FANCI, FAR2, FASTKD5, FBH1, FBXL12, FBXL5, FBXO11, FBXO21, FBXO38, FBXO5, FBXW5, FECH, FGF12, FGF13, FGF19, FGF2, FGFR1OP2, FKBP11, FLOT2, FLT3, FLVCR1, FMNL2,
FNBP1L, FNIP1, FNIP2, FOXD3, FOXO4, FOXP1, FRG1, FUBP1, FXYD5, FYTTD1, FZD10, GABARAP, GABARAPL2, GABBR1, GABRB3, GABRG2, GADD45GIP1, GALNT14, GAS7, GATAD1, GCDH, GCK, GCLC, GCN1, GCNT2,
GCSH, GDF11, GEMIN8, GEN1, GFM1, GFOD2, GGCT, GH1, GH2, GID4, GINM1, GKAP1, GLB1L3, GLE1, GLOD4, GLRX2, GLS2, GLT8D1, GLUD1, GLUD2, GMDS, GNA13, GNAI1, GNAI3, GNAS,
GNAZ, GNB1L, GNE, GNG10, GNPNAT1, GNPTAB, GOLGA4, GOLT1B, GON4L, GOPC, GORAB, GPALPP1, GPBP1, GPBP1L1, GPHRA, GPHRB, GPKOW, GPR149, GPR19, GPRASP2, GPX8, GRAMD1A, GRAMD2B, GRB14, GRHL1,
GRHL3, GRIP2, GRPR, GSDMD, GSK3A, GSR, GSTM1, GSTM5, GSTO2, GTF2A1, GTF2A2, GTF2F2, GTF2H2, GTF2H2C, GTF2H2C_2, GTF2H3, GTPBP3, GTPBP4, GTPBP6, GTPBP8, H1-1, HACE1, HACL1, HADHB, HAT1,
HAUS6, HAX1, HCCS, HCFC1R1, HDGFL3, HDHD2, HENMT1, HERPUD1, HEXD, HEXIM1, HEY2, HHEX, HIKESHI, HIVEP2, HJV, HMGB1, HMGN1, HMGN3, HNRNPA1, HNRNPA1L2, HNRNPA1L3, HNRNPDL, HNRNPH2, HOXC11, HOXD13,
HPDL, HRK, HS2ST1, HSD17B11, HSPA2, HSPA4, HSPB8, HTATIP2, HTR2A, HUS1B, IAH1, IARS2, IBTK, ICA1, ICE2, IER3IP1, IFI35, IFIH1, IFT57, IGSF1, IGSF5, IKBIP, IKBKB, IL17RE, ILDR1,
ING3, ING4, INHBE, INPP1, INSM1, INTS13, INTS2, INTS7, IQCC, IQGAP1, IRAK4, IRF2BP2, IRF2BPL, IRF4, IRF7, ISCA1, ISG20, ITGA6, ITGB1BP1, ITM2A, ITPA, ITSN2, IZUMO2, JADE1, JAZF1,
JPT1, JPX, KAT14, KATNAL2, KATNBL1, KBTBD7, KBTBD8, KCNAB1, KCND2, KCNG3, KCNJ14, KCNK1, KCNK12, KCNK4, KCNS3, KICS2, KIFBP, KIZ, KLF10, KLF9, KLHDC2, KLHL2, KLHL36, KLHL7, KLKB1,
KMT2D, KMT5A, KMT5B, KPNA2, KRTAP4-11, KY, L1TD1, LACTB, LACTB2, LAD1, LAMB1, LAMC2, LAPTM4A, LARP1B, LARP4, LASP1, LCTL, LEMD2, LENG1, LETMD1, LGALS2, LGALS3, LGALS8, LGALSL, LHX4,
LIN28B, LIN7C, LLPH, LMBRD1, LOXHD1, LPCAT1, LRAT, LRP8, LRPAP1, LRR1, LRRC34, LRRC37A, LRRC37A2, LRRC37A3, LRRC37B, LRRC40, LRRC41, LRRC58, LRRC59, LRRC61, LRRFIP2, LSM5, LSM6, LUC7L2, LUC7L3,
LY6G5C, LYPD5, LYPLA1, LYPLAL1, LYRM4, LYSMD2, LYSMD3, MAD2L1, MADD, MAFF, MAGEH1, MAK16, MAL2, MALL, MAMDC2, MAMSTR, MAN2B2, MANBA, MANBAL, MANSC1, MAOA, MAP1LC3A, MAP3K21, MAP3K7, MAP3K8,
MAP7, MAPK1, MAPK13, MAPKAPK2, MARCHF3, MARCHF5, MARS1, MARS2, MARVELD3, MASTL, MAT2B, MATN2, MBOAT1, MBP, MCL1, MCTS1, MCU, MCUB, MDGA2, ME1, MED11, MED16, MED21, MED23, MED31,
MED7, MED9, MEGF10, MEIOB, MEN1, METTL1, METTL18, METTL21A, METTL23, METTL2A, METTL2B, MFN1, MGAM, MIB2, MID1IP1, MIDEAS, MIF4GD, MIPOL1, MIR124-1HG, MIR296, MIS18A, MIS18BP1, MITF, MKLN1, MLF1,
MLKL, MLLT10, MLPH, MMP24, MNAT1, MNS1, MOB1B, MOB4, MOCS1, MPC1, MPHOSPH10, MPHOSPH6, MPP1, MPPE1, MPPED2, MPST, MPV17, MPV17L, MRAP2, MRM2, MRPL1, MRPL13, MRPL16, MRPL17, MRPL19,
MRPL21, MRPL3, MRPL30, MRPL32, MRPL42, MRPL47, MRPL50, MRPS12, MRPS16, MRPS18A, MRPS25, MRPS35, MRPS7, MRRF, MRS2, MSANTD3-TMEFF1, MSH2, MSTO1, MT1X, MT2A, MTCH2, MTDH, MTERF1, MTFR2, MTHFD1,
MTHFD2, MTHFS, MTLN, MTMR11, MTRES1, MTRF1, MTUS2, MTX2, MTX3, MUC16, MUC4, MUSK, MVB12B, MX1, MX2, MXRA7, MYCN, MYLIP, MYNN, MYO10, MYO1B, MZT1, NAA16, NAA25, NAA30,
NAA35, NAA50, NABP1, NAMPT, NANOG, NANOGP1, NANOGP8, NARS1, NCBP1, NCBP2, NCBP2L, NDUFA5, NDUFAF1, NDUFAF4, NDUFAF5, NDUFAF6, NDUFAF7, NDUFC2, NDUFC2-KCTD14, NDUFV3, NECAB1, NEDD4, NEFH, NETO1, NFE2L3,
NFIL3, NGB, NHLH2, NIPBL, NIT2, NKAP, NLK, NLRP2, NLRP7, NMD3, NME1-NME2, NME2, NME2P1, NMI, NMNAT2, NMNAT3, NMRK2, NMT1, NMU, NNT, NOL4L, NOL7, NOP16, NOP2, NOP58,
NORAD, NOXO1, NPTN, NPY, NQO2, NR1I2, NR2C1, NR5A2, NRN1L, NSRP1, NSUN2, NSUN7, NT5C2, NT5DC1, NTMT1, NTNG1, NUDCD1, NUDCD2, NUDT10, NUDT11, NUDT15, NUDT16L2P, NUDT9, NUF2, NUFIP2,
NUMB, NUP107, NUP35, NUP43, NUP50, NUP54, NXT2, NYAP1, OBI1, OMA1, OPLAH, OR2H2, ORC5, ORMDL1, OSBPL10, OSBPL1A, OSBPL8, OSGIN2, OSTF1, OTOF, OTUD6B, OVOL2, OXCT1, OXCT2, OXTR,
P2RY10, PACRG, PAH, PAIP2, PAK1IP1, PAPLN, PAPSS1, PARD6A, PARD6B, PARN, PARP12, PARP14, PATJ, PBK, PCBP4, PCDHA2, PCDHA3, PCDHB11, PCDHB12, PCDHB15, PCDHB16, PCDHB2, PCDHB3, PCDHB5, PCGF6,
PCMTD1, PCNA, PCSK9, PDCD10, PDCD2, PDE6D, PDHA1, PDPN, PDZD4, PEBP1, PECR, PER3, PERP, PES1, PEX11A, PFDN2, PFKFB2, PFKM, PGAM5, PGAP2, PHETA2, PHF11, PHF14, PHF19, PHF23,
PHF3, PIAS2, PICK1, PIGK, PIGM, PIGW, PIK3C3, PIM2, PIWIL2, PKIB, PKN1, PKNOX1, PKP3, PLA2G10, PLA2G12A, PLAA, PLAAT3, PLAG1, PLB1, PLD3, PLD5, PLEKHA2, PLEKHA5, PLEKHA8, PLEKHA8P1,
PLEKHF1, PLEKHF2, PLEKHG5, PLEKHH3, PLIN2, PLP1, PLPP1, PLPP2, PLPP3, PLPPR4, PLS1, PMAIP1, PMPCB, PMS1, PMS2, PNO1, PNPLA8, POC1B, POFUT4, POLG2, POLI, POLR1E, POLR1G, POLR2H, POLR2J,
POLR2J2, POLR2J3, POLR2K, POLR3F, POLR3G, PON3, POP4, PPCS, PPHLN1, PPIC, PPM1B, PPM1D, PPM1H, PPP1R12B, PPP1R13B, PPP1R15B, PPP1R16A, PPP2R2B, PPP2R3A, PPP2R5C, PPP3CA, PPP4R2, PPP5C, PQBP1, PRDM4,
PRELID3B, PREPL, PRKAR1A, PRKCI, PRNP, PROCA1, PROM2, PRORSD1P, PRPF38A, PRPS2, PRR15L, PRRG3, PRSS8, PSAT1, PSD3, PSIP1, PSMA3, PSMA4, PSMB10, PSMB8, PSMB9, PSMC3IP, PSMC5, PSMC6, PSMD10,
PSMD13, PSMD5, PSMD8, PSME1, PSPC1, PSPH, PSRC1, PTGR1, PTMA, PTPN2, PTPRG, PTRHD1, PUS7L, PWWP2A, PXDN, PYGL, QPCT, QRICH1, QSER1, QTRT2, R3HDM1, RAB17, RAB21, RAB24, RAB2A,
RAB35, RAB39B, RAB4A, RAB5A, RAB8B, RAB9A, RABEPK, RABGAP1L, RABGEF1, RABGGTB, RAD51, RALBP1, RALGAPA1, RAN, RANBP9, RANGRF, RAP1B, RAP1BL, RAP2C, RBBP4, RBBP7, RBM14, RBM14-RBM4, RBM25, RBM26,
RBM33, RBM46, RBM7, RBMX, RCN3, RDH11, REC8, REPIN1, RESF1, REV1, RFC1, RFC4, RFC5, RFTN1, RFX1, RFXAP, RGN, RGS10, RHCE, RHD, RHEBL1, RIC8B, RIDA, RILPL1, RIOK1,
RIOX1, RIPK3, RLN1, RLN2, RNASET2, RNF103-CHMP3, RNF114, RNF125, RNF126, RNF141, RNF149, RNF167, RNF213, RNF44, RNLS, RNPC3, ROBO1, RPGR, RPIA, RPL13, RPL14, RPL23, RPL37A, RPL37AP8, RPL39L,
RPL5, RPL7, RPL7A, RPRML, RPS26, RPS26P11, RPS27A, RPS3A, RPSA, RPSA2, RRN3, RRN3P2, RSL24D1, RSRC2, RSRP1, RSU1, RTCA, RTL5, RTN4IP1, RUFY3, RUMY1, RUMY2, RUMY3, RUMY4, RXRB,
S100PBP, SACK1F, SACM1L, SAMD8, SAP25, SAP30L, SAR1A, SASS6, SBDS, SBF2, SCAP, SCCPDH, SCFD2, SCG3, SCG5, SCGB3A2, SCNN1G, SDC2, SDHD, SEC11C, SEC14L4, SEC24A, SEC24B, SECTM1, SELENOP,
SELENOT, SEMA3B, SEMG1, SEMG2, SENP2, SENP7, SEPHS2, SEPTIN7, SERINC3, SERP1, SERPINB1, SERPINI1, SET, SETDB2, SETSIP, SF3A1, SFPQ, SGCB, SGK1, SGK3, SGTB, SH2D1A, SH3GL2, SH3YL1, SHANK2,
SHFL, SHLD2, SHMT1, SHOC2, SIAE, SIGIRR, SIK3, SIPA1, SIPA1L1, SIRPB1, SIRPG, SKA3, SKIL, SLAIN1, SLC12A8, SLC13A3, SLC16A10, SLC17A9, SLC18B1, SLC24A2, SLC25A10, SLC25A14, SLC25A17, SLC25A19, SLC25A28,
SLC26A9, SLC27A3, SLC30A5, SLC35A3, SLC35D3, SLC35F2, SLC37A1, SLC38A4, SLC38A6, SLC38A9, SLC39A10, SLC3A2, SLC41A3, SLC45A2, SLC71A1, SLC7A1, SLC8B1, SLC9A6, SLF1, SLFN12, SLFN12L, SLK, SLMAP, SLTM, SMAD2,
SMAD5, SMARCA5, SMC3, SMG5, SMG8, SMIM12, SMIM14, SMIM7, SMN1, SMN2, SMPDL3B, SMU1, SNAP23, SNAPIN, SNF8, SNIP1, SNN, SNORD34, SNRK, SNRPD2, SNTB1, SNURF, SNW1, SNX14, SNX25,
SNX27, SNX32, SNX6, SOHLH2, SORBS1, SOX15, SP110, SP3, SP4, SPART, SPAST, SPATS2L, SPECC1, SPEF2, SPINK5, SPINT1, SPINT2, SPNS1, SPOPL, SPP1, SPRY2, SPRY4, SPTLC1, SPTSSB, SQSTM1,
SRI, SRPK1, SRPK2, SRRD, SRSF1, SRSF11, SRSF3, SRSF6, SS18, SSR2, SSR3, SSX1, SSX2, SSX2B, SSX3, SSX4, SSX4B, SSX5, SSX6P, SSX7, SSX8P, SSX9P, ST6GAL1, ST7, ST7L,
ST8SIA5, STAG2, STEEP1, STOM, STRAP, STRN, STX12, STX3, SUCO, SUDS3, SUMF1, SUMO1, SUMO2, SVOPL, SYAP1, SYF2, SYNE4, SYPL1, SYT11, SYT15, SYT15B, TACSTD2, TADA1, TAF1B, TAF1D,
TAF4B, TAF6L, TAF9, TAP1, TATDN1, TBC1D16, TBCE, TCEA1, TCEAL8, TCEAL9, TCP1, TDP2, TEAD1, TEAD3, TERF1, TEX101, TEX14, TFDP2, TFE3, TGS1, THAP1, THOC3, THSD7A, THUMPD1, THUMPD2,
THUMPD3, TIAL1, TICAM1, TIMCC, TIMM22, TIMM23, TIMM23B, TIMM8A, TIMM8B, TJP2, TM2D1, TM6SF1, TM9SF3, TMA16, TMED1, TMED2, TMED7, TMED7-TICAM2, TMEFF1, TMEM106B, TMEM120A, TMEM125, TMEM161B, TMEM165, TMEM167A,
TMEM170A, TMEM179, TMEM254, TMEM263, TMEM47, TMEM64, TMEM67, TMEM68, TMEM8B, TMEM9B, TMLHE, TMOD3, TMPRSS2, TMT1A, TMTC3, TMUB2, TMX1, TNFRSF13C, TNFRSF8, TNFSF11, TNNT2, TNPO1, TOGARAM1, TOMM5, TOX3,
TPD52L2, TPRKB, TRAF3IP2, TRAF5, TRAK1, TRAM1L1, TRAPPC10, TRAPPC11, TRAPPC2, TRAPPC6B, TRDMT1, TRIM23, TRIM35, TRIM36, TRIM54, TRMT1, TRMT1L, TRMT6, TRMT9B, TRPM4, TRPS1, TSC1, TSEN15, TSEN34, TSHZ3,
TSLIG1, TSLIG3A, TSN, TSPAN12, TSPAN13, TSPAN33, TSPAN4, TSPAN7, TSPYL5, TTC23, TTC27, TTC32, TTC39C, TTC9C, TTF2, TUBA4A, TUBD1, TUBE1, TUBG1, TUSC1, TVP23B, TVP23C, TVP23C-CDRT4, TXNDC9, TXNL1,
TXNRD2, TYW2, UAP1, UBA2, UBA3, UBA5, UBA6, UBAC2, UBE2D1, UBE2D3, UBE2G2, UBE2J2, UBE2L6, UBE2Q2, UBE2T, UBE3D, UBIAD1, UBR5, UBXN8, UEVLD, UFM1, UGP2, UGT1A6, UGT8, UNC13B,
UNC13C, UNC45A, UQCRB, URI1, USO1, USP1, USP12, USP25, USP28, USP32, USP33, USP44, USP46, USP6, USP8, UTP15, UTP18, UTP20, VAMP1, VAMP4, VAMP5, VCP, VPS11, VPS13A, VPS35L,
VPS36, VPS37A, VPS4B, VPS50, VSNL1, VTI1B, VWA5A, WAPL, WARS2, WASHC4, WDHD1, WDR11, WDR3, WDR33, WDR4, WDR44, WDR74, WIPF3, WIPI1, WSB2, WTAP, XKR6, XPOT, XRCC4, YAF2,
YARS1, YARS2, YES1, YIF1A, YIF1B, YIPF2, YIPF4, YIPF5, YRDC, YTHDC1, YWHAZ, YY1, YY1AP1, ZBED5, ZBP1, ZBTB11, ZBTB14, ZBTB2, ZBTB3, ZBTB44, ZC2HC1C, ZC3H8, ZCCHC10, ZDHHC19, ZDHHC2,
ZDHHC22, ZDHHC23, ZFAND1, ZFAND6, ZFP1, ZFP3, ZFP36, ZFP42, ZFR, ZGPAT, ZIC3, ZNF121, ZNF136, ZNF142, ZNF174, ZNF22, ZNF23, ZNF248, ZNF266, ZNF280D, ZNF296, ZNF3, ZNF322, ZNF398, ZNF420,
ZNF429, ZNF471, ZNF486, ZNF493, ZNF506, ZNF512B, ZNF532, ZNF557, ZNF558, ZNF561, ZNF562, ZNF600, ZNF667, ZNF670, ZNF679, ZNF722, ZNF735, ZNF770, ZNF880, ZNHIT3, ZP3, ZRSR2, ZRSR2P1, ZSCAN10, ZSCAN2,
ZSCAN29, ZSWIM1, ZSWIM3, ZW10, ZWILCH, ZWINT, ZZZ3

Study: GSE22651
